Gene list: Isocorydine_NCI-H2030
Species: Homo sapiens
Database: Harmonizome dataset Tahoe Therapeutics Tahoe 100M Perturbation Atlas
Description: Isocorydine perturbation in NCI-H2030 cell line (Tahoe Therapeutics)
Set type: drug perturbation
Association: gene-drug perturbation associations by differential expression of gene following drug perturbation
Measurement: gene expression by RNA-seq

Increased expression (100):
MT2A FTH1 AKAP12 IGF2 PM20D1 TPM3 IGFBP3 GAPDH HSP90AB1 ERO1A P4HB PABPC1 HSP90B1 HLA-B SPTBN1 HNRNPA1 HSPA8 CALR EEF2 HNRNPA2B1 PLOD2 ASPH RPS8 EEF1G LDHA
MACF1 TXNRD1 PPP1R15A ABL2 HSPA5 LAMC1 CYP24A1 RPL23 RPS12 MYL6 DNAJC5 PCBP2 ARIH1 PFN1 MCL1 RPS3 HMGA1 RPL3 RPL26 SOD2 UBC MYH9 PDE4D GANAB TPT1
MT1X SFPQ IL6 PPP3CA PDIA3 PDIA6 ENO1 FOS DYNC1H1 EEF1A1 SMOC1 HLA-A RPS2 RPL37A GRAMD1B RPL6 ADAR HSPA9 TLN1 RAB7A VASP NCKAP1 TM4SF1 SLC2A3 CANX
ITGA2 HNRNPH3 PPIB EIF3A SIK3 HNRNPU RPL13A CLU HLA-C BRD2 RPS13 POTEF CTSL SQSTM1 BPNT2 PFKFB3 RPS7 GBE1 BASP1 FLNA FOSB KIF5B MSN SLC39A14 EIF4A3

Decreased expression (100):
TMSB10, VIM, FTL, HSP90AA1, ROBO2, RPLP1, PTMA, CYP1B1, BICC1, LANCL1, CAVIN1, TFPI2, THSD4, RPL31, PKM, PITPNC1, CALM1, AK1, BIRC3, IER3, YWHAZ, USP34, S100A6, GNAS, MTHFD1L,
OSMR, VDAC1, SYNE2, SNX14, NFE2L2, TOP2A, NAV3, SEMA3A, NHSL1, RPS20, SOX4, BABAM2, RPLP0, ZBTB20, RPS24, RPS5, CALM2, CCT4, EFNA5, DENND4A, RPL4, TTC28, NEBL, CENPF, ERBIN,
STAT3, ARPC2, CFDP1, RBM25, TPM4, CFLAR, SLC35F3, ITGB1, RAB10, TFPI, PARK7, HMGA2, RPL19, KCNQ5, SHTN1, EIF4G3, KCNMA1, RPL30, ARHGEF28, KPNB1, NPC1, TRIO, AP3B1, BTG1, DDX17,
MIS18BP1, FGD6, BZW1, RASAL2, TMEM131, ASAP1, PTPN12, DHRSX, TUT4, PNRC1, SEPTIN7, TRPM7, PDE8A, PCNX4, GART, BIRC6, RERE, TAF1D, MYL12B, PPP2R5C, TRPC4AP, SRGAP1, TUBA1C, NRG1, ACACA
